# CPC006 SKLU1 6H-emetine dihydrochloride hydrate (74)-0.63

Organism: Homo sapiens
Source: Enrichr library LINCS L1000 Chem Pert
Set type: genes differentially expressed after treatment with a drug or compound
Resource: https://clue.io/

Up-regulated or higher (78):
FPGS EIF5A PPID ARHGAP28 RARB CCDC59 TAF1D ZXDC PMP22 NR2F6 FOSL1 PNLIPRP2 ZWILCH GUCY1B2 ALMS1 AAK1 CDC14B APMAP HBB FKBP4 LSM14A MARS1 LOC644450 GPR65 CD4
DNAJC15 NPC1 PMPCA FKBP14 MRPS2 KAT6A ARHGAP33 CST8 CENPN CEP72 POU3F2 BAG3 FAM234B CCDC33 PATJ DPH2 DSP FBXO9 ARAP2 ARFIP1 IL13RA1 DKK3 AP2S1 ITGB3 CA14
PRCP EPHB2 FGA GUCY1B1 CHD3 BTD AGRN C11orf71 ENPP1 CILP BCL7A ELK4 STUM TRIM13 ZFP36 COL2A1 ARHGAP32 CCL18 HTATSF1 ADAMTS7 EPS8L1 PTPRF ATXN1 CCDC40 AMIGO2
ST3GAL6 COCH EIF5B

Down-regulated or lower (54):
EID1, NSUN6, OGT, OLFML2B, CRTAP, TFDP1, DICER1, DSG2, DNMT1, PHC1, CBFA2T2, DPF2, CORIN, DNAJB12, MLN, PRAF2, CRTC3, STAMBP, DNAH3, CENPC, ARPC2, SMYD3, CRY2, LHCGR, MELK,
ELAVL1, COPB2, CRK, LAMB4, PRB1, OSBPL7, INF2, GATA3, EMC8, APC2, CTNNA1, HUS1, CRISP3, GPD2, ARL6IP1, EML3, APOOL, ILK, GFPT1, HESX1, NOTCH1, ABCB11, PTPRC, HEG1, EMILIN1,
CAPN1, HFE, HSP90B1, SUGCT
